Silenced gene: ELAC1
Species: Homo sapiens
Database: CM4AI KOLF21J CRISPRi Gene Perturbation Atlas, Harmonizome

Up-regulated genes (209):
EGR2, H2BK1, TSPAN19, OR6F1, ST18, PBOV1, FUT6, FFAR4, TRIM63, ZMYND10, LGI3, CLEC19A, USP32, SYCP2, ATP8B3, TSKS, DLL1, ABCB8, HLA-DQA1, LMTK3, MOV10L1, PRAP1, STMN4, PGLYRP4, CCN1,
GALK1, KIF2B, SLC30A2, PPA2, GSTM5, PCDHB1, PTGDR2, SLCO1C1, CMIP, SLC6A7, BMP8A, IRX1, KLHDC10, H2BW2, LRRC10B, CPHXL, SLC22A9, SLC15A5, SPATA4, SYNRG, DRD4, PBX1, PLEK, FAM240C, SCEL,
CTRB1, SP7, FMO1, PRDM1, SPINK4, SNRNP70, DNAJC5B, CAPSL, PPP1R14C, FAM234B, TCN1, CBX7, HTR3B, UCK2, PDLIM1, MYBPC3, PLA2G12B, CACNB2, DESI1, SHBG, OR2AT4, CNGB3, CCR6, CPE, CITED1,
OR2A1, NT5DC4, FAM3C, UBXN10, GATA5, MMP19, WDR38, OSER1, CCR3, MS4A7, HSF4, SCN3A, NRSN1, ALOX15, C5AR2, GRIN2C, PHAF1, CFAP97D2, SLCO2B1, FN1, SYDE1, COLEC10, APLN, THRSP, MDFI,
RASA4, C11orf96, NCR3, S100Z, CD59, TLR7, HLX, EIF2S3B, ERAS, MYOM3, ABCG5, LOC124903233, TNR, FPR2, MEIS3, NHLRC1, NKD1, TLE4, BDKRB1, TAS2R3, TBX20, CAPS, TRIM55, CFHR1, ELAVL4,
SPATA9, OTOP2, KCNRG, NYX, RORC, EPOP, GYS2, TGM6, PFN3, SRGAP2, LY6H, HGFAC, SLPI, FPR3, SLC6A3, CYP20A1, OC90, ZNF766, SMIM38, FCF1, OLAH, ZNF556, COL20A1, IL18R1, C19orf67,
DNAAF4, VMA21, CA6, TREML1, GJB5, UNC45B, CASR, SLC7A9, H3-7, KIF4B, FAM227A, DYNAP, DOK2, MLANA, STAMBPL1, NWD2, DBH, LRG1, TG, CRX, WFDC8, ASIC3, ABCA4, GPR35, GOLGA8R,
TPSB2, NPR3, PLIN1, PLPP3, ATOH1, ISL1, LRRC43, GATA4, GDF9, LORICRIN, CABP7, CX3CR1, CD274, NRBP2, SLC13A1, CFAP206, CLEC4D, KCNK3, ARX, SFTPB, GPR171, TWIST1, FCMR, TMEM52B, HJURP,
FGL2, ZIC4, S100G, B3GALT2, CABP4, ROPN1B, NR5A1, SASH3, SOSTDC1
